Silenced gene: VWA5A
Species: Homo sapiens
Database: CM4AI KOLF21J CRISPRi Gene Perturbation Atlas, Harmonizome

Up-regulated genes (221):
ACSL6, ADH1A, AKR1B15, ALAS2, ANKRD30A, AOC3, APLNR, APOL3, AQP2, ARGFX, ARHGEF38, ARL9, ASGR2, ASTL, ATOH1, ATOH7, BARHL2, BEND6, BIN3, BMP3, BRICD5, BTK, C11orf16, C1orf146, C1RL,
C6orf58, C9orf153, CABCOCO1, CATSPERT, CCDC190, CCDC47, CCDC9B, CCR10, CD1C, CD48, CD53, CD8B2, CDC42EP2, CDCA7, CFAP107, CHIT1, CHSY1, CKAP4, CLDN1, CLEC4D, COL22A1, COMMD3, CPA2, CRIP1, CXCR6,
CYSLTR1, DCAF4L1, DEGS2, DGCR6, DMTF1, DPH1, DPP7, DPRX, DRGX, DUXB, DYDC1, DYDC2, EDRF1, EHD2, EID2, ELOVL7, FAIM2, FAM228A, FBXO4, FGF9, FMO2, FUT2, GJA4, GLT6D1, GNGT2,
GOLGA6L4, GOLGA6L7, GPX1, GRIN2C, GRIN3A, HBZ, HEATR9, HHEX, HSD17B3, IGFL3, IL18R1, IL1RN, IL22RA2, INPP5E, INSM1, ISLR2, ITGAL, ITGAM, ITGB4, ITIH2, IWS1, KCNIP3, KLHL20, LILRB4, LOC124903233,
LPAR5, LRRC31, LRRIQ4, LY96, MAGEA10, MAMLD1, MBLAC1, MBOAT4, MC1R, MEIOB, MGAT4D, MMD2, MMEL1, MMP21, MOB3B, MOG, MORF4L2, MRPL50, MRPS28, MTRF1L, MUSK, MYL11, MYOT, NCKAP5L, NCR3,
NFILZ, NKD2, NKX6-1, NLRP5, NLRP6, NPPC, NPY2R, NT5DC4, NTRK1, OR8A1, OSTC, P2RY12, PATL1, PAX5, PCDHB4, PCDHGA11, PCDHGB2, PDCL, PDF, PLA2G2C, PLCZ1, PNLDC1, POU2AF3, PPP1R14D, PPP1R27,
PREX1, PRM1, PRRT4, PSTPIP1, PXDC1, PXT1, RD3, REC114, RGPD4, RIMBP2, RIPK3, RNASE13, RNASE9, RORC, SAXO4, SCGB1A1, SELENOF, SERINC4, SERPINA10, SERPINA12, SFPQ, SFRP4, SIX4, SLC15A4, SLC2A1,
SLC36A2, SLC3A1, SLC49A3, SLC51B, SNX31, SNX32, SOD1, SOX30, SPINK4, SPRYD3, STAB1, STBD1, TBCEL, TBX6, TECRL, TEX11, TEX48, TMEM150B, TMEM235, TMEM259, TMEM271, TMEM86B, TMIGD1, TMOD1, TNS4,
TPPP2, TPRX1, TREX2, TRIM15, TRIM58, TTC16, TTC9B, TUBA3E, UBFD1, UBQLNL, VEGFC, VPS41, WDR88, WFDC8, ZAR1L, ZC3H11C, ZCCHC7, ZFYVE16, ZMAT1, ZNF441, ZNF705D
